Organism: Homo sapiens
Source: KEA3, L1000FWD kinase drug targets library
Content: genes that change under drugs that target the kinase (L1000)

Genes (443):
ABAT, ABCC3, ABCF1, ABCG1, ABR, ACKR3, ACSL5, ADAMDEC1, ADD3, ADGRF5, ADGRG2, AGPAT5, AGRN, AHNAK, AKR1B10, AKR1C1, AKR1C3, ALDH1A1, ALDH3A2, ALG13, ANOS1, ANXA2, APOBEC3A, APOC1, ARAP2,
AREG, ARG1, ARHGEF40, ASAH1, ASAP2, ASRGL1, ATP8A1, BACE2, BASP1, BCHE, BEX3, BIK, BPHL, C1QA, C1QB, C5, C7, C9, CALD1, CALML3, CALR, CARD10, CASP10, CCL4, CCL8,
CCND2, CD24, CD36, CD47, CD48, CD52, CD69, CD74, CD99, CDC42EP3, CDH16, CDH2, CEACAM6, CELF2, CFD, CFH, CHAC1, CHI3L1, CHIT1, CHP1, CHST15, CHST2, CIAO3, CIDEC, CLDN10,
CLDND1, CLMN, CLU, COL11A1, COL4A3, COL6A1, COL6A2, COPS7A, CP, CPS1, CREB3L2, CRISP3, CRP, CSGALNACT1, CSRP2, CST3, CST7, CTDSPL2, CX3CR1, CXCL1, CXCL11, CXCL13, CXCL3, CXCL5, CXCL8,
CXCL9, CYP1A1, CYP2C9, CYP51A1, CYTL1, DDX3X, DDX3Y, DEFB1, DHCR7, DRAM1, DSG1, DST, DTX4, DUSP2, DUSP5, DUSP6, ECPAS, EFEMP1, EIF1, EIF1AX, EIF1AY, EIF2AK2, EIF4G1, ELK3, EMP1,
EMX2, ENPP2, EPCAM, ESR1, EXT1, F12, F2RL1, FAS, FCER1A, FDPS, FERMT1, FGA, FGB, FGG, FGL1, FN1, FOCAD, FOLR1, FOXF1, FOXG1, FUS, G0S2, GABBR2, GABRP, GALNT1,
GALNT10, GATA3, GBP1, GBP2, GC, GEM, GGCT, GNA11, GNAS, GNPTAB, GOLGA8A, GOLGA8B, GPD1L, GPR137B, GPRC5A, GRB7, GREM1, GSAP, GSDMB, GSN, GSTP1, GZMA, H1-0, HDHD3, HEG1,
HERC5, HIBCH, HLA-DPB1, HMGB3, HMGCR, HMGCS1, HMGCS2, HOMER1, HOPX, HOXB2, HOXB6, HOXB7, HP, HPGD, HS3ST1, HSD17B6, HSPB8, ID1, ID3, ID4, IDE, IDI1, IFI44L, IFITM3, IGFBP1,
IGFBP4, IL13RA2, IL15, IMPA2, IQGAP1, ITGA3, ITGA4, KANK1, KAT2B, KCNJ15, KCNK3, KCNN4, KCTD12, KDM5D, KIF1A, KLF2, KLF4, KLK1, KLK10, KLK11, KLK5, KLK6, KLK7, KLK8, KMO,
KRT14, KRT6B, KRT7, KRT8, LAMP1, LGALS3BP, LMO2, LMO3, LOXL1, LPCAT1, LRIF1, LTA4H, LTBP2, LY6E, LY75, MAFB, MAGEB2, MAP3K5, MAP4K4, MARCKS, MDFIC, MDK, MEIS2, MINDY1, MMP9,
MPDZ, MS4A4A, MSMO1, MT1F, MUC16, MX2, MXI1, MYLIP, N4BP2L2, NAT1, NAV2, NDRG2, NFASC, NFIB, NGRN, NIBAN1, NKX2-1, NPY1R, NRCAM, NSDHL, NT5C2, NT5DC2, NUPR1, OAS1, OAS3,
OAT, OLFM1, OPN3, ORM1, PAN2, PARP12, PARP2, PCP4, PDE4B, PDGFC, PDGFRA, PDLIM5, PDZK1, PDZK1IP1, PEBP1, PF4, PGAP1, PGAP3, PICALM, PID1, PKP1, PLA2G2A, PLA2G7, PLAC8, PLBD1,
PLCB4, PLEKHJ1, PLIN1, PLIN3, PLK1, PLK2, PLLP, PLXNC1, PNMA2, POLE3, PON3, PPBP, PPP1R1A, PRG2, PRKACB, PRKCA, PROM1, PRPF4, PSMD10, PTGS2, PTPN13, PTPRD, PTPRE, RAB11FIP1, RAB31,
RAB38, RAD23B, RARRES1, RBM3, RBP4, RCN3, REG1A, REG3A, RETREG1, RGS1, RGS2, RGS3, RNASE4, RNH1, RPS6KA2, RSAD2, RTN1, RUBCNL, RUFY2, RUFY3, RUNX1T1, S100A10, S100P, SAMSN1, SCD,
SCGB1D2, SCGB2A1, SCGB2A2, SCNN1A, SELENOP, SELENOW, SERPINA1, SERPINA3, SERPINA5, SFN, SFTPA2, SFTPB, SFTPC, SHC1, SIK1, SLAMF7, SLC1A1, SLC23A2, SLC26A2, SLC2A10, SLC2A3, SLC3A1, SLC4A4, SLC75A1, SLK,
SMAD7, SMC1A, SMC2, SNHG14, SOX17, SPOCK1, SPON1, SQLE, SRC, SRGN, SRRM2, SST, ST14, ST3GAL5, STAT1, STC1, STC2, STX1A, STXBP6, SYT17, TAF1D, TBX3, TCF7L2, TCN1, TCTA,
TESC, TEX10, TFAP2A, TFAP2B, TFF1, TFPI, TGFBR2, TGM2, THBS1, THBS4, TIMM9, TIMP1, TJP3, TLE1, TMEM123, TMPRSS2, TNC, TNFRSF21, TOX3, TPP1, TPPP3, TPSAB1, TPSB2, TRA2A, TRBC1,
TRIB2, TUBB2A, TUSC3, UPK3B, UQCRB, USP7, USP9Y, VCAN, VTCN1, WASHC4, WIPF1, XAF1, XIST, YWHAH, ZBTB20, ZC3HAV1, ZDHHC6, ZMYND8

Set: IGF1R CPC003 VCAP 24H:BRD-K67537649-001-01-1:10
